# Lincrna Tuna Knockdown Embryonic GSE46730 1

Organism: Mus musculus
Source: Enrichr library RNAseq Automatic GEO Signatures Mouse
Set type: genes differentially expressed between conditions of a GEO RNA-seq study

Up-regulated or higher (250):
Ticrr Adam23 Kank4 Rpp25 Pde9a H2-M5 Acsbg3 Rad51 Tle1 Ykt6 Cd37 Bcas3 Parp14 Rcc1l Armc8 Gnpat Ift122 Mageh1 Gna12 Chmp4c Mtcl3 Mep1b Vipas39 Ubald2 Phb1
Lefty2 Dnajb12 Nsun2 Qpctl Rnf181 Mapt Stk24 Zc3hav1 Tfcp2l1 Mpdu1 Med28 Nr5a2 Cabp1 Pitpnb Fam169a Tns1 Mbtps1 C2cd5 Cdk2ap2 Sfxn1 Rapgef2 Atp6v0e2 Zfp518b Nub1 Gpatch1
Aqp3 Edc4 Wrap53 Ppil1 Gsta4 Ube2z Meis2 Aacs Tead4 Ceacam1 Ssr1 Glce Pbxip1 Slc13a5 Isy1 Ass1 Ei24 Supt5 2410137M14Rik Polb Ostf1 Mcm3 Lrrc59 Lmnb1 Dnmt3a
Slc44a4 Septin11 Naa40 Pgm3 Trim35 Pex19 Slc7a3 Gys1 Tmem43 B3galnt1 Pisd-ps2 Mrpl53 Adap1 Nup62 Larp4b Mdh2 Zfp819 Zrsr2 Dpp3 Znhit6 Pym1 Calr Igbp1 Zfp428 Rbm12
Usp8 Cd84 Mettl2 Cit Dtl Uhrf1 Tmed1 Unkl Pofut1 Emp1 Rbm19 Mthfd1l Nek3 Pa2g4 Aldh2 Csnk2a1 Rnd1 Mcm4 Terb2 Cd38 Tex19.1 Uqcc1 Ythdf2 Tomm40 Atxn3
Umps Aff4 Pgghg Ddx24 Ppp2r5e Lonp2 Cep89 Sun1 Mrpl32 Rbm28 Hmces Slc29a1 Rbm14 Prc1 Zfp57 Slc27a4 Sh3gl2 Tyw3 Wdr37 Ext2 Cdc6 H2-M6-ps Itpk1 Cpsf4l Aebp2
Tor3a Dmac2 Pik3cd Cphx1 Tarbp2 Fzd5 Rab5b Ckap4 Abcb10 Piwil2 Rufy1 Trh Rfc1 Nipsnap3b Styxl2 Crat Gtf3c4 Ofd1 Taf8 Kctd3 Ppfibp2 Nherf1 Recql Akap1 Slc20a1
Gm29397 Dnajc14 Ftsj3 Slc23a2 Epas1 Cox15 Rhebl1 Rrn3 Tgm3 Copz1 Gpt2 Nos1 Timeless Atp2b4 Klf8 Kirrel2 Snx17 Atg14 Erg28 Pim3 Ambra1 Pnpla3 Rcn1 Cyria Krt42
Ankrd45 Ttc4 Bud23 Myo1e Ahcyl Strn3 Calcoco2 Mical1 F2r Pycr2 Serp1 Pmvk Eif4e2 Necap1 Hnrnpa1 Kdm4a Atp8b2 G430049J08Rik Atf4 Tubb3 Sirt1 Nid1 Zscan12 Surf6 Lrrc49
Fkbp5 Ephb3 Polr3b Taok1 Kpna1 Gm5380 Afg3l2 A930004D18Rik Pbdc1 Mgat2 B3galnt2 2510039O18Rik Ints3 Ptcd1 Ankfy1 Hs2st1 Tsen15 Ankrd13c Smug1 Eif2b4 Rbm42 Gtf2h1 B230217C12Rik Ctdsp2 Sqstm1

Down-regulated or lower (250):
Igsf10 Creb1 Zfp617 Ano3 Trim2 Rabggtb Trp53inp1 Plin2 Zfp101 Tfpi Stil Dzip3 Spin4 Flot2 Slc35a1 Anks1b Tbc1d15 Tmem168 Nhs Tor1aip2 Rev1 Cald1 Usp11 Pskh1 Invs
H2-K1 Emb Trpc1 Fam162a Slc20a2 Akirin2 mt-Nd1 Zfp985 GM10800 Dtna Rps6ka3 Ptpn14 Manea Slc27a2 Ralgds Btbd1 Ccdc50 Mbnl2 Zfp354c Plxdc2 Cflar Trappc6a Septin2 Oga Bivm
GM21738 Nsmaf Slc30a9 Lysmd3 Rbms1 Ddit4l Rap1gds1 Tpm4 Tmem170b Rc3h1 Pja2 Tcp11l1 Zfp729a Hook3 C1galt1 Zfp867 Inppl1 Satb1 Cyyr1 Ccdc122 Ddias Cpne3 Csnk1a1 Laptm4b Commd3
Garnl3 Magt1 Ap1s3 Zbtb33 Gm28438 Foxj1 Gm13147 Vcan Mex3c N4bp2l2 Rnf103 Ttc21b Sfmbt2 Paqr8 Rab30 Glrb Dennd1b Nt5dc2 Top2b Polk Trim59 Rbmx Rnf17 Smo Ktn1
Lrp2 Tes Wtip Cast Zfp992 Pdk1 Mrc1 Skil Fas Lin28b Gtf2i Lgalsl Snhg16 Slitrk4 Ppp3cb Lamp2 Rassf3 C5ar2 Pik3c2a Il6st Ythdf3 Mastl Zfp981 Zfp568 Fam135a
Tafa4 Pros1 Wls Apaf1 Zfp146 Zfx Pde7a Gja1 Lpar6 Dsel Dcxr Slc40a1 Fstl1 Gm37515 Ccng1 Prps2 Prrg4 Mecr Acsl4 Zfp987 Smchd1 Ubc Sema3e Klf6 Sil1
Jun Ccdc90b Psma8 Nrip1 Ube2b Smarca1 Pls3 Coq2 B3gnt5 Pdpn Klhl13 Mpp7 Plk2 Zfp326 Zfp934 Zfp988 Plagl1 Cul4b Bmpr2 Psrc1 Ado Exoc2 9930111J21Rik2 Dcdc2c Tubb6
Slc25a46 Rnf169 Tmem47 Rb1 Sesn2 Chic1 Adgrl2 Fam107b Csnk1g3 Tasor Sgce Tceal9 Eda2r Tiparp Slc35f5 Ptk7 Dsc2 Arap2 Rbbp7 Egfr Pbrm1 Sox4 Pclaf Usp25 Zranb3
Efr3a Bbx Tmbim4 Itgav GM10717 Zfp365 Marchf6 Ccdc34 Tspan12 Tmem123 mt-Nd2 Shroom2 Hipk3 Zmym2 Slc7a2 Perp Rpl13 Sox11 Amd1 Rpl22l1 Rab31 Rabgap1 Ank2 Pdcd6ip Slc35a3
Nck1 Top1 Nsd2 Psme4 Rlim Stk38l Marchf5 Wee1 Zfas1 Krcc1 Klhl26 Rpl30 Gm13230 Slc19a2 Tap1 Ccm2 Dnaaf9 Vezf1 Ptpn21 Azin2 Klhl9 Itm2c Gm2026 Ide Serpini1

Study: GSE46730
